Gene list: FCCP
Species: Homo sapiens
Database: Enrichr library LINCS L1000 Chem Pert Consensus Sigs
Set type: genes differentially expressed after treatment with a drug or compound
Resource: https://maayanlab.cloud/sigcom-lincs/#/Download

Up-regulated or higher (234):
EIF4EBP1, SLC38A1, SLC7A11, ANO1, PHGDH, PLPP2, BET1, ARF4, BCL10, RELB, NAMPT, ARMCX3, FKBP11, ASS1, INHBE, PCK2, CCL20, ATF3, ACAP2, PROM1, SGCE, HAX1, CLGN, TRAM1, NAV2,
VEGFC, GOLT1B, CBS, CEMIP, IFITM1, ARL1, VLDLR, EIF2AK3, ADAMTS5, POU2AF1, NUPR1, GABRP, SLC30A5, HK2, SQSTM1, DUSP5, TAF9, RRAGC, SLC7A5, RASA1, INSIG1, AREG, GADD45A, GCNT3, ARFGAP3,
IFRD1, ATF4, CHAC1, SLC1A5, UPP1, TCEA1, SLC19A2, ADORA2B, LEFTY1, NFE2L2, MGLL, CEBPG, IFT20, COPA, SH3YL1, SHMT2, F2RL1, FICD, KLHDC2, MICAL2, ACBD3, INHBA, GOT1, IER3, GOLGA5,
GTPBP2, SUCO, ARHGEF2, RCAN1, PFDN2, CHIC2, GDF15, SEC24D, YRDC, HSPA9, CSGALNACT2, RIOX2, PERP, HBEGF, LIF, CTH, DYRK3, FHL2, PEG10, TVP23B, NT5E, ATP2B1, DDIT3, MYOF, KRT23,
MANF, PSAT1, BCAT1, SLC39A14, CREB3L2, WIPI1, PTX3, XBP1, PJA2, LONP1, E2F5, NRBF2, ITGA6, DOCK9, HERPUD1, DPH2, MAN2A1, CHI3L1, MPC1, UFM1, PXDC1, OLFM4, CLINT1, IL6, TBL2,
DNAJC10, KDELR3, TRMT11, DAP, NFIL3, SRP72, TMEM243, CNIH1, LY96, RALA, S100P, DOK5, SLC7A1, CCPG1, EIF1, MTHFD2, ANKRD28, CBLB, BNIP3L, DNAJB9, RABGGTB, TIMM9, MOCOS, TTC3, ICAM3,
HSPA13, SPINK1, CD55, CDK7, LGALS4, PHLDA1, ARL4C, MAFF, PPP1R15A, SERP1, AP1AR, AGAP1, XPOT, USO1, DUSP6, SCGB2A2, AVL9, TFF1, LMO4, SEL1L3, SLC1A4, LCN2, LARP6, ZNF451, KDM7A,
TMEM39A, IL1A, KYAT3, SLC38A2, SPRY2, RAB32, DDX21, RNMT, TRIB3, VEGFA, FOSL1, PSPH, AMIGO2, EIF2S2, THBS2, SEC31A, BACH1, RSL24D1, RRAGD, MET, CAPG, HYOU1, ASNS, PTGS2, SLC2A10,
SLC17A5, COG5, YIF1A, G0S2, MEX3C, TMEM165, TFPI2, FLG, PHLDA2, NCK1, PYCR1, UAP1, CLDN3, MAP1LC3B, KLF5, GLRX, SEC24A, ANXA3, STC2, NPC1, TMPRSS3, GFPT1, ANKRD10, DDIT4, TNFRSF10B,
DUOX2, CXCL8, SEL1L, SLC3A2, CCNB1IP1, WDR45, AGR2, PANK3, ARMCX2

Down-regulated or lower (244):
ABCA8, ACOT7, ADA, ADH1B, AK4, AKR1C1, AKR1C2, AKR1C3, ALDH3A1, AMACR, ANOS1, ANPEP, AQP1, AQP3, ATP1B1, ATP6V0E2, BAG3, BAMBI, BIRC5, C1QA, C1QB, C1R, CA2, CADM1, CANT1,
CBR3, CCL19, CCL4, CCL5, CD9, CD99, CDC20, CDC25A, CDC7, CEMIP2, CENPU, CENPX, CHGB, CHRDL1, CILP, CITED2, CLU, CNP, COL4A5, COL4A6, COLEC12, COX6C, CPA3, CPE, CRYAB,
CSRP2, CST3, CXCL14, CYB5A, CYTL1, DCXR, DLGAP5, DNAJA1, DNAJB1, DTL, EED, EIF1AY, ELAC2, EMP2, EPHX1, EPHX2, EZH2, FABP4, FABP5, FAM111A, FASTKD5, FEN1, FGFR3, FKBP3, FKBP4,
FKBP5, GADD45B, GADD45G, GALNT11, GATA2, GIMAP6, GINS2, GJA1, GPI, GPX3, GYS1, GZMK, HBB, HBD, HMGB1, HMGB3, HMGN3, HMMR, HNRNPM, HOPX, HSP90AA1, HSPA1A, HSPA2, HSPA8, HSPB8,
HSPH1, ID1, ID2, ID3, IDH2, IFIT1, IGSF3, IL18, ITGAE, JPT1, JUN, KANK1, KDM5D, KEAP1, KIF18B, KIF20A, KRT8, LANCL1, LBH, LBR, LGALS3BP, LIG1, LMNB1, LTBP3, LYPD1,
MAF, MAFB, MAOA, MAOB, MARCKSL1, MATN2, MCM10, MCM2, MCM3, MCM4, MCM5, MLLT11, MN1, MRPS28, MSL1, MSMB, MT1E, MT1M, MYBL2, NACC2, NAT1, NBL1, NCAPD3, NCAPH, NDRG3,
NEFH, NELL2, NETO2, NID1, NKX3-1, NME4, NOSIP, NPR3, NTS, NUSAP1, OBSL1, OSR2, P3H2, PCLAF, PCNA, PCOLCE2, PFN2, PLEK, PLN, POLR2A, POP4, POP5, PPL, PPP2R1B, PRC1,
PRF1, PRKACB, PRKAR2B, PSMD1, PSMD3, PSTPIP2, PTGER4, QDPR, RAMP1, RBM14, RGS2, RHOB, RIDA, RPS4Y1, RRM2, S100A8, SELENBP1, SELENOP, SELENOW, SERPINB6, SESN1, SFPQ, SFRP1, SLC2A4RG, SLC2A5,
SLC4A4, SLC6A8, SMAD6, SNRNP25, SNX10, SOCS1, SORBS1, SORD, SPOCK2, SRRT, STIP1, STOM, SYNM, SYNPO, TACC3, TARP, TK1, TMEM14A, TMEM164, TMEM97, TMSB15A, TNFSF10, TOP2A, TP53I3, TPSAB1,
TPSB2, TRIM14, TRIM28, TRMT5, TSPAN7, TUBA4A, TUBB2A, TUBB3, TUBB4B, TUBB6, TXNDC9, TYMS, UGT2A3, VDAC3, XCL1, YWHAQ, ZBTB16, ZNF544, ZWINT
